Perturbed factor: TAL1 (DataSet_01_251)
Species: Homo sapiens
Database: KnockTF
Method: differential expression after knockdown or knockout of a transcription factor or cofactor; direction is not given

Most changed genes, in the source's order (500):
HBB ID2 RGS1 CCL2 SNORD1A SNORA20 CD36 IL33R IL18R1 TNFSF10 ENPP3 HBG2 TM6SF1 SPTA1 GRAP2 RNASE2 IL17RB HDC ZFP62 HPGD TASL ZNF143 ALOX5AP IFT80 C1D
JCHAIN SNORD1C ZNF287 TMT1A CROT SKIL GYPA FGL2 HBD GYPE RAB27A VWA5A MIRLET7G UBXN2B SNORD42A EPCAM MIR30E ZNF468 IFI44 ZNF525 SLC25A37 ZNF28 HMGN5 MIRLET7F1 ZNF841
ZNF33B SNORD114-6 RAB31 MS4A6A SNORD59B EIF5B GNG2 SLC16A9 OTULINL BHLHE40 TRPC6 ZNF772 MFSD1 DYNLT3 ZNF271P GPAT3 PGM3 H2AC14 PIP5K1B CTTNBP2 CD52 MT1X S100A8 MINPP1 BLVRB
NOP16 LYRM1 BIN2 CLK1 DDX60L EXOC6 S100A11 ANXA4 ZDBF2 HMBOX1 FLJ42627 GORAB BBS10 SNORD31 ARHGEF6 MPO ZNF347 CXCR4 ZNF91 BTG2 DNAJA4 CPA3 ARPP19 SNX24 FAS
SPDYE3 SUCNR1 C3AR1 ZNF615 PHTF2 ZNF568 SNORD38B SNORD45A MIR194-1 APOC1 KIF4B TRIM38 SNORD95 AMZ2P1 DUSP6 PDLIM5 RSAD2 IFI44L HEMGN SNORD59A PRG2 PDIA6 ZNF329 SLC39A6 PBK
ZNF175 PRKAR2B FAM111B MIR215 PLIN2 STXBP3 JAML SESN1 XRCC4 GAPT SNORD117 NDFIP2 RHAG CRYZL1 ZNF814 CCNC RBIS SNORD41 FAM89A MED4 RPL23AP53 SNORD4B PABIR3 APH1A PYROXD1
MGAT5 SPATS2L GFRA2 RYR3 DDX19A POGLUT2 RNF125 C20orf203 SNORD25 WDR5 CLDND1 ZNF585B MIR107 SPRED1 SORT1 SLC35A5 SNORD5 LPCAT2 MRPS5 CDC50A TAS2R16 KIF3A MIR320C1 ABCC4 SLFN5
SNORD57 ODAD4 TST CLEC1B SERINC1 SLC2A3 THAP1 RPS27L PRRG1 ZMPSTE24 CYTIP PDIA4 MIR32 SNORD42B C1GALT1 ATP10D GCLC RPL23AP32 ZNF10 HSP90AA6P ARG2 ZNF611 POLH MRPL50 SNORA29
CYBRD1 OSBPL6 BAK1 MAPK6 ZNF681 ZNF417 SNORA49 RBMS2 TNNT1 SNORA30 RPL21P44 C1orf162 HS3ST3B1 DDIT4 PDE8A ZNF350 ACTR3C ALKBH1 TPRX1 IFT81 NEDD9 DUSP10 ZNF627 CD38 ZNF141
GDI1 TTLL7 RHEX CCNA1 LOC284788 ZNF283 CLEC12A LIAT1 SNORD28 PDE4D CAPZA2 DPYSL2 RNU11 GFPT1 OSBPL3 ZNF429 PDE3B TTC27 ZNF506 OR2T8 RNU6ATAC FRY ATP7B CEP78 ZNF124
FBXO22 UBTD2 BCL2L1 C21orf91 PMP22 SNORD30 LEF1 IFNGR1 IRAK4 IHH UCA1 BPNT1 ZBTB41 SRGN SNORD22 SNORD26 DHRS7 CD48 ITFG1 MOS ZNF394 GNS ACBD5 TMEM14B EVI2B
ARMCX4 STARD4 HSPE1 IKZF2 PDLIM1 GOT1L1 RPS6KC1 SLC4A7 ZNF83 MGAT4A LTBP1 ZNF557 SGK1 PDPR ARFIP1 CTDSPL CHRNA6 SHTN1 CLEC6A RNF121 DAAM1 ERO1A MLLT11 ATP8B4 TLE4
EEF1G DRAM1 NOL9 POLR1HASP FXN GUCY1B1 SPRYD4 GLTP CD86 NAA50 ORMDL1 GLRX MYC EIF4A3 KPNA5 TMEM218 PRPS1 LY6G6D SLC71A2 RCHY1 UROD GPCPD1 TDRD7 EFL1 MIER3
SNORD12C CDK1 TFRC UFM1 AICDA JMY TRIB2 TMEM87B CTNS MYH10 ZNF780A ZBED11 ZFX PDE7B GLI1 CD180 PLD1 BCAT1 FTSJ3 SLC9A6 POLR3B NRIP3 EBP ASAP1 CSGALNACT2
TAS2R3 TIGAR CYP1A1 KIT CCNE2 ALAS1 HRNR ZNF473 HCST PUS10 BPHL NID1 SRPRB C12orf75 DORIP1 DPP4 EGLN3 TBCEL YPEL5 PPA1 SNORA38 RPS6KA5 IDH1 NECAP1 HSD17B7P2
PTPN22 EPGN LOC728024 ANTXR2 EML6 ZFAND5 TOB1 KLHL2 IGSF9B QNG1 RIDA LRRC45 PTGS2 OCLM APOO ALG8 VPS29 STMN4 SPINK2 ARRDC3 STK16 FNDC3B TRIM61 B4GALT6 ZNF84
IRX6 MORC3 EFR3A GSTM1 GARIN6 BCL2L12 DEPDC4 UACA MIR148B HPGDS RHCE DNAJC10 IL2RG DDI2 POC5 MIR21 CXorf65 SNORD82 NTAQ1 PLA2G10 H2AC21 MLPH PDK2 ACSL4 CEPT1
PTPRE UBA3 KBTBD3 ZDHHC22 CYTH4 SNORD33 MRPS15 NUF2 CBLL1 EDEM2 LSM1 ZNF583 IRAK3 ITM2C NOAZFP SNORD60 LMO7 PITPNC1 METTL2A LIF UBE2B PEX2 DNAJC12 HEBP1 TXNIP
FCGR2B STOM MRPL37 MYCT1 TMEM82 TMEM14C MOSPD1 MEGF8 SPRY4 SNORD44 ARPC3 DNAL1 CYLD KCTD1 HEMK2 CWC22 AMMECR1 BRI3BP IL13RA1 ATP2B1 LCN10 CD1C LGALS9 CALU OR2L8
PLGLB1 TRANK1 ZNF443 EIF4A2 DNAI4 RAB13 SVOPL PFN2 SNORD50B DNAJC28 LY86-AS1 HIPK3 RECQL FLRT1 DDAH1 FILIP1L SNORA28 XKR3 RAP1A MRM3 ANXA1 OMG RRM2B TAS2R5 SUV39H2
